Set: BRD-K65182930_NVP-AUY922_MDAMB231_3_h_0.04_um
Species: Homo sapiens
Database: Harmonizome dataset LINCS L1000 CMAP Signatures of Differentially Expressed Genes for Small Molecules
Set type: small molecule perturbation
Association: gene-small molecule associations by differential expression of gene following small molecule perturbation
Measurement: gene expression by L1000 assay

Increased expression (24):
1060P11.3, APOE, BAG3, BCL2A1, DNAJA1, DNAJB1, E2F2, EAPP, EFEMP1, FSD1, GATA3, GRWD1, HSPA1A, HSPA6, HSPA8, HSPB1, HSPH1, KRT19, P2RX5, PLOD2, PRKCQ, RRAS2, SGK1, TMEM14A

Decreased expression (31):
- HBB (hemoglobin subunit beta)
- GPM6A (glycoprotein M6A)
- MALL (mal, T cell differentiation protein like)
- GUCY1A1 (guanylate cyclase 1 soluble subunit alpha 1)
- PCSK1 (proprotein convertase subtilisin/kexin type 1)
- DCN (decorin)
- GPM6B (glycoprotein M6B)
- BLNK (B cell linker)
- EREG (epiregulin)
- REEP1 (receptor accessory protein 1)
- KRT81 (keratin 81)
- IER3 (immediate early response 3)
- FRZB (frizzled related protein)
- SORBS2 (sorbin and SH3 domain containing 2)
- KYNU (kynureninase)
- SDC1 (syndecan 1)
- PTN (pleiotrophin)
- VCL (vinculin)
- CD99 (CD99 molecule (Xg blood group))
- RNASE4 (ribonuclease A family member 4)
- NRN1 (neuritin 1)
- A2M (alpha-2-macroglobulin)
- MAP7 (microtubule associated protein 7)
- KRT13 (keratin 13)
- SMC1A (structural maintenance of chromosomes 1A)
- PRR15L (proline rich 15 like)
- BHLHE41 (basic helix-loop-helix family member e41)
- GUSBP3 (GUSB pseudogene 3)
- ELK3 (ETS transcription factor ELK3)
- MAN1A1 (mannosidase alpha class 1A member 1)
- CREB1 (cAMP responsive element binding protein 1)
